Organism: Homo sapiens
Source: Enrichr library LINCS L1000 Chem Pert
Set type: genes differentially expressed after treatment with a drug or compound
Resource: https://clue.io/

Up-regulated or higher (33):
- FBXL12 (F-box and leucine rich repeat protein 12)
- SMNDC1 (survival motor neuron domain containing 1)
- CCR9 (C-C motif chemokine receptor 9)
- REEP5 (receptor accessory protein 5)
- ZC3H7B (zinc finger CCCH-type containing 7B)
- ERGIC3 (ERGIC and golgi 3)
- MAP2K4 (mitogen-activated protein kinase kinase 4)
- CCL25 (C-C motif chemokine ligand 25)
- HEMK1 (HemK methyltransferase 1, mitochondrial release factors N(5)-glutamine)
- MELK (maternal embryonic leucine zipper kinase)
- PTK2B (protein tyrosine kinase 2 beta)
- GOLGA2 (golgin A2)
- AKR1B1 (aldo-keto reductase family 1 member B)
- GPR22 (G protein-coupled receptor 22)
- ZNF586 (zinc finger protein 586)
- SH3BP5 (SH3 domain binding protein 5)
- AGRN (agrin)
- SYNGR3 (synaptogyrin 3)
- HNF4G (hepatocyte nuclear factor 4 gamma)
- PKP3 (plakophilin 3)
- HSP90B1 (heat shock protein 90 beta family member 1)
- XYLB (xylulokinase)
- ALDOB (aldolase, fructose-bisphosphate B)
- APOE (apolipoprotein E)
- UBQLN2 (ubiquilin 2)
- HSPH1 (heat shock protein family H (Hsp110) member 1)
- LAP3 (leucine aminopeptidase 3)
- ATP2B3 (ATPase plasma membrane Ca2+ transporting 3)
- ATP6V1E1 (ATPase H+ transporting V1 subunit E1)
- AP2S1 (adaptor related protein complex 2 subunit sigma 1)
- ADH5 (alcohol dehydrogenase 5 (class III), chi polypeptide)
- AASS (aminoadipate-semialdehyde synthase)
- AGAP2 (ArfGAP with GTPase domain, ankyrin repeat and PH domain 2)

Down-regulated or lower (15):
AP3S2, ARID5B, BCL6, CACNA1I, CNOT4, COPB2, DAXX, DNAJB1, DNPH1, EBP, EGFR, GFPT1, GNPAT, IARS2, OR10J1

Gene set: CPC014 MCF7 6H-BRD-A77467113-10.0
